Gene list: Norepinephrine (hydrochloride)_AsPC-1
Species: Homo sapiens
Database: Harmonizome dataset Tahoe Therapeutics Tahoe 100M Perturbation Atlas
Description: Norepinephrine (hydrochloride) perturbation in AsPC-1 cell line (Tahoe Therapeutics)
Set type: drug perturbation
Association: gene-drug perturbation associations by differential expression of gene following drug perturbation
Measurement: gene expression by RNA-seq

Increased expression (100):
EGFR, AHNAK, DOCK5, PSD3, MAP4K4, HMGA2, LAMA4, FLNB, EFNA5, SMURF1, ITGA2, TXNRD1, SMAD3, ATP2B4, GREB1L, PITPNC1, RASAL2, AKAP12, ASPH, POTEF, ITPRID2, ASAP2, ATP2B1, SEMA3C, CHST11,
FNDC3B, ARHGAP42, AKAP13, TGM2, HIVEP2, TRIO, CD44, MPRIP, DCBLD2, BMP6, EXT1, DSPP, NPSR1, ITGA6, DSCAM, LHFPL2, FMNL2, ERBIN, PIP4K2A, MBNL1, UBE2H, MYOF, ASAP1, THSD4, BCL2L1,
RALGPS2, ROCK2, EHBP1, PPARD, NFAT5, HERC4, LMO7, ZBTB20, LAMC2, LPP, SLC38A2, RAB10, SACK1A, FER, DST, PALM2AKAP2, SAMD4A, VCAN, MACF1, HNRNPA2B1, FOXO1, HDAC9, MYO1E, PDE4D, CDC42BPA,
IMMP2L, SLC5A3, KCNK1, APLP2, GDA, ABLIM1, ABTB3, SEPTIN9, SRGAP1, SPTBN1, PRELID2, RABGAP1L, AGAP1, KTN1, DSG2, EIF4G2, MICAL2, FAT1, NAB1, BAIAP2L1, ABL2, CEACAM6, KMT2E, ZSWIM6, ARPC1B

Decreased expression (100):
LAMB3, TPT1, TMSB10, RABGEF1, FTH1, EGR1, PLAUR, MXD1, CD55, B2M, FTL, RAB1A, ARL6IP1, FOXO3, TAX1BP1, DHRS9, GNAS, TMBIM1, RPL35A, ITGB1, EIF1, LMTK2, FOSL1, TMEM165, TPM4,
HSPH1, ARPC1A, RPS13, RPL34, RPL30, ARPC2, S100A6, KDM3A, FSCN1, HMGA1, NPC1, MUC17, WSB1, BLZF1, ARF4, SEMA4B, UBE2B, TMEM41B, MCU, SRP54, GCC2, DNAJA1, HLA-A, PIK3C2A, P4HA1,
MON2, PTMA, MORF4L2, TRA2A, HSP90AA1, RPL26, UPP1, RAD21, RPS21, POLR2A, SPAG9, NUP58, UBE2D3, THBD, MARCHF6, ARIH1, RAP1B, CD164, RPS8, RPS25, CLINT1, BNIP3L, RIOK3, TM9SF3, HLA-E,
LY6E, PPFIA1, CD63, CBFA2T2, NUDT4, GPCPD1, RPLP2, RPS12, ISG15, GNAI3, RPS20, ARID4B, RPL36A, COG5, SUCO, RPL9, RPS24, RALY, GNL2, RBM25, SF3B2, NAMPT, KIF5B, SENP5, NUFIP2
